Organism: Homo sapiens
Source: BioGRID ORCS
Library: Avana (CRISPRn, knockout, Cas9)
Format: Pool, negative selection
Genes scored: 17670
Analysis: CERES
Hit criterion: Score.2 (FDR) < 0.05
Study: Meyers RM (2017), PMID 29083409

Hits (1666):
RAN, ANKLE2, SS18L2, GINS2, POLR2L, PSMA6, BUB3, CHAF1B, SNRPD1, SMU1, POLR2E, MMS22L, PSMD14, EEF2, KIF11, SARS1, PHF5A, PSMA3, PSMD7, PSMB3, TXNL4A, ESPL1, CCT3, RPS20, HNRNPK,
VCP, COPB1, CDK1, KPNB1, CDC7, DONSON, POLR3A, CDC45, TBC1D3C, PFDN2, TOP2A, DDB1, SF1, PSMD6, PSMA1, CHMP6, PRPF19, HAUS1, PSMB5, CDCA8, LSM2, ATP1A1, DHDDS, RNGTT, ACTL6A,
POLR2A, RPL37, SF3B5, SNRPB, RUVBL1, SPC24, SNRPF, PSMB6, RNPC3, ETF1, SRSF2, RRM1, PLK1, RPA1, MYC, SNRPD2, VPS25, SCAP, ATP6V0C, POLR2I, DBR1, PSMA5, CIAO3, SF3B4, DTYMK,
SNRNP200, PAFAH1B1, CCNA2, EIF2S1, PSMA2, SRSF7, CDC27, RPL23, BUD31, MAD2L2, SF3A1, RRM2, GTF2B, ECT2, RPS11, RFC2, ATP6V1A, PRPF8, ANAPC11, SUPT6H, TBC1D3H, SNRPE, CTCF, SF3B3, GINS1,
XAB2, SRSF3, RACK1, MTBP, COPB2, TRAIP, NARS1, WEE1, PUF60, NCBP2, NUDT21, BRF2, BUB1B, POLD3, EIF3A, SEC13, LRR1, MASTL, MAK16, RBM22, DTL, RPL12, INTS11, RPL9, PCNA,
SMC2, RPS13, PSMD4, RCC1, WDR82, SFPQ, COPA, ARL2, SLU7, POLR1C, GEMIN5, PRPF31, RPL18, EIF4A3, ALG11, SF3A2, CKAP5, DUT, AURKB, SOD1, NUF2, YRDC, NUP93, XPO1, INTS9,
CENPW, RPL32, MED30, ZMAT2, KARS1, TIMELESS, RPL27, NCAPG, RPL11, BIRC5, RPS6, UTP4, COPG1, WDR43, POLE, FAU, ATP6V1G1, NEDD1, RPS29, PSMB4, RPL4, MED11, MCM7, POLR3B, THAP1,
POLR2J, RPL24, UTP15, PDRG1, DHX37, HSPA9, POLE2, ATP6V0B, UXS1, U2AF1, TUBGCP2, CDK7, CWC22, UBR4, NIP7, COPS6, YJU2, TRAPPC3, DHX8, ATP6V1F, GSPT1, THOC7, CDC20, RPAIN, SNRPA1,
TINF2, SAP30BP, POLR2B, MCM2, SNRNP25, CDC16, CHEK1, SDE2, H3C15, DHX15, NUS1, CLNS1A, GPN3, RPL10A, NUP133, YARS1, PRELID1, TONSL, POLR1A, TYMS, COPS5, SNRPC, RFC3, DYNLRB1, GPN1,
RPL14, ISY1, RPS16, NUP85, SBNO1, SMARCB1, POLR2D, ELL, PRIM1, UBL5, NAA50, GINS3, CSE1L, SAE1, SBDS, LUC7L3, ANAPC4, SNU13, PSMD3, ECD, ERH, DNAJC17, WBP11, CDC23, PCBP2,
SPC25, MTREX, SRBD1, HSPA5, DYNC1H1, ZNF830, AARS1, IK, MIS18A, DDX49, RPL5, RPA2, SACM1L, KIF23, PSMA7, FARSB, EIF3CL, PSMD13, CDK9, UBTF, CDC123, SNW1, CDAN1, USP5, PSMA4,
TUBGCP5, MCM5, POLR3F, NEDD8, PSMC3, RPS14, RAE1, CTDP1, SMG6, RPL17, CFAP298, ISCU, RPL7A, WDHD1, CNOT3, POLR2C, CHAF1A, PRPF6, HINFP, POLR3H, COPS3, PRPF38A, MCM3AP, YJU2B, RAD51,
TRNT1, RPL8, NDC80, XRCC6, TUT1, HEATR1, PPWD1, GTF2E1, CENPK, PMPCA, PRPF38B, TRRAP, CDT1, YKT6, CLTC, NXF1, SNRPG, CDC5L, HSPE1, RPL19, RBM25, SRP54, RPLP0, RPS15A, PRC1,
LSM7, POLR3K, GPN2, NACA, RSL24D1, SMG1, CHMP2A, NUTF2, SON, SEC61A1, RPL26, TCP1, RACGAP1, TUBG1, NCBP1, RAD21, STX5, CUL1, INTS3, U2AF2, PRELID3B, VPS18, GMPS, DAD1, PMF1,
POLR2G, RPL18A, TRAPPC8, PGD, URI1, NUP205, AURKA, RBBP5, TPR, SSU72, CLP1, EIF5, ZNHIT2, RPA3, PRMT5, NFS1, BMS1, LSM8, ZPR1, MAT2A, EIF4A1, FBXO5, RPL7, YARS2, WDR75,
CARS1, TRIAP1, PSMC5, FOXD4, INCENP, DDX47, SNAPC1, TAF6, SF3A3, HMGCS1, CDC6, CPSF1, VPS4A, SNRNP35, HAUS6, IMP4, TSR1, GOSR2, EIF3G, CPSF4, RPS25, PSMB2, PFDN6, RPS9, RABGGTA,
SAP18, GTPBP4, SLC7A6OS, MBTPS1, CNIH4, NIFK, PAXBP1, ARIH1, PCBP1, NPLOC4, EIF1AD, LSM3, FBL, HNRNPC, NAA15, EIF3B, CRNKL1, MED8, SF3B1, LTO1, TOP3A, PRMT1, EIF3E, ANAPC2, HAUS5,
H2BC11, UPF2, TBCC, GINS4, SART3, RPAP1, DDX41, RPL31, TANGO6, RUVBL2, EP400, SMG5, CENATAC, SUPT5H, COPZ1, EFTUD2, MCM6, IARS1, RBM8A, RRP12, DDX56, UBC, MCM4, GJA3, TBCB,
POP5, CDCA5, POLR2H, CSNK2B, EIF3D, UFD1, RPS12, PPP1R2, TNPO3, NOP56, CCT2, RAD51D, GRPEL1, ST20-MTHFS, RPS18, RPL35, ANKRD20A2P, SMC3, UBE2D3, CRCP, PSMD11, PHB1, PMPCB, SMN2, OR4F4,
DDX55, PAM16, UPF1, SLC2A1, SMC4, CHD4, LONP1, TUBB, GTF2A2, TPX2, AFG3L2, YPEL5, RPS28, SGO1, VPS33A, CCNB1, PELP1, CDC37, NFYB, RNMT, IRS2, METTL16, NSMCE1, DMAP1, DYNC1I2,
UBE2M, RPLP2, DDX54, PABPN1, CENPN, RSL1D1, UTP20, MIS12, WDR7, SPDL1, RPE, HMGCR, POLD1, ZBTB11, ZNF407, INTS1, TAF5, GAPDH, NOC3L, BORA, NVL, RUMY2, RPS19, EIF3M, PPP1R10,
GMNN, RFC5, KIN, SPOUT1, KCMF1, STX4, SRRM1, RPL3, NSMCE3, EXOSC4, PELO, CCDC174, ATR, NAE1, LYRM4, HARS1, HNRNPM, AQR, DCLRE1B, NUDC, NSA2, TOMM22, HDAC3, KAT8, ARCN1,
ATP2A2, SMNDC1, SFSWAP, CCT4, ANAPC5, GUK1, QARS1, THOC3, EIF3I, MDN1, SYMPK, DDX10, SRSF1, ELP6, WDR12, PDCD11, RPL23A, RPS3, NSF, EXOSC8, WNK1, PPP1R11, RNPS1, WDR77, PHB2,
CIAPIN1, TOPBP1, EEF1A1, PPP1R8, SNRPD3, BARD1, PCID2, WDR74, TRAPPC1, CACTIN, MARS1, HMGN2, THOC5, JAZF1, NRDE2, DHFR, EIF2B3, CHERP, OTOP1, BANF1, RAD17, TTC1, NCAPD3, TARS1, WDR18,
MIS18BP1, GNL2, POLA2, RPL27A, USP36, TUBGCP4, AHCTF1, NAPA, EXOSC6, COPE, TRMT112, EIF4E, LSM6, TTC27, TSPYL5, VPS28, H3C13, MTOR, SCFD1, REV3L, PSMD2, PWP2, RPP40, KRI1, NRBP1,
PPP2CA, TAF7, THOC1, RPS24, GTF2E2, NMD3, NMT1, IPO11, RANGAP1, TAF1C, CPSF2, GBF1, RPS17, RPS27A, ZNF559, SNAPC2, RPS8, MRPS21, VARS1, PSMC6, UROD, SSRP1, PIK3C3, NUP43, USP8,
NOP58, MAD2L1, RIOK2, BCLAF1, PSMB7, UBA2, CCDC86, RBBP8, PI4KA, EEF2KMT, NUP88, IMP3, BRD4, FCF1, RBM17, DPAGT1, RPS3A, URB1, TERF2, COPS4, COPS8, DCTN6, ANAPC1, PPARGC1B, ALG2,
RPN1, POLR2K, PSMD1, TMED7, VPS41, RPL13, ILF2, SCD, DARS1, PCF11, SF3B2, ADSL, NUP153, POLR2F, HNRNPL, RNF168, ARMC7, RMP64, POLR1B, POLR3D, YBX1, UQCRH, ELP5, CYCS, CIAO1,
IPO9, NCAPG2, NUP160, USPL1, MFAP1, BUD23, H2BC14, RPS23, UBA3, PLA2G10, NOL10, SLC39A7, ZMAT5, BCAS2, PRPF3, NPEPPS, TLN1, RPL6, U2SURP, SPRING1, BANP, ZC3H8, ORC6, NOP2, SRP14,
WDR26, AQP7, RBM19, UTP3, SNRPB2, RBM14, SNAPC3, AGAP6, XRCC3, UBE2I, GTF2F2, SNAPC5, DCTN5, ELOB, RABGGTB, UBE2H, CIAO2B, INTS5, UBAP1, NOP10, OR5K2, NELFB, SRCAP, UBR5, MED4,
ICE2, GTF2H1, SEC61G, RPL15, IFITM3, DCTN3, PTPN23, TRAPPC5, TARS2, TICRR, EIF4B, INTS7, MED22, RRN3, NLE1, TAMM41, RPAP2, COG3, BYSL, NUDT4, UAP1, NUP62, ALDOA, RAD51C, AKIRIN2,
TBCD, AIRIM, TMED2, CDC73, ESF1, ATP6V1E1, PSMC2, NUP98, NCAPD2, PHAX, NFYC, NRF1, POTEG, EIF2B1, TTK, NCAPH2, RBM39, MOG, ATP6V1H, IPO13, SNIP1, CSTF1, SF3B6, CHCHD1, MED6,
TXN, CHTF8, SEC63, GGTLC2, VPS13D, CPSF3, PDE4DIP, OSTC, SNRNP27, WDR5, RGPD6, SRSF11, TARDBP, NOP14, EBNA1BP2, WDR3, KNL1, ANLN, RPLP1, EIF4G1, NDUFS5, FOXM1, RPS15, KRABD5, CCT8,
PDAP1, SNRNP70, TUBA1C, EIF2B4, ABCE1, DDOST, PDCD2, ACTR2, TOMM40, WDR55, CDC42, RAD9A, RPL37A, TERF1, CENPH, TSG101, EPRS1, CPSF6, GOLGA6A, XPO5, PSMD12, FMC1-LUC7L2, MMS19, TMEM258, NOP16,
GAK, XRN2, ZC3H18, VHL, DNM2, TAF8, PPIL4, GPS1, TIMM23, ELP3, CSDE1, MED17, SYF2, SENP6, PAK1IP1, CHCHD4, SUPT16H, EPN3, NAT10, ZNF687, HAUS4, MYO1H, TRAPPC11, EIF2B2, CCNH,
NOTCH2NLA, PRPF4, ACTR8, ALG14, LSM4, TRAPPC4, MED9, SYS1, TIPIN, BRIX1, LARS1, STRN, DDX20, DDX11, MCMBP, CBX1, IARS2, HYOU1, MRPL33, WARS1, NOC4L, DDX42, ELAC2, POLR3E, CFLAR,
EEF1B2, PSMC1, RAB6A, TUBB8, CENPC, MRPL21, BRF1, ZNF492, SNF8, SHQ1, TICAM2, COX17, RPL36, CSTF3, CDC40, NOB1, ABCF1, NUBP1, ATP6V1B2, EIF4G2, NOP9, EIF5A, FAM86B1, ANAPC15, DSN1,
ATRIP, MYCBP, SART1, CEP131, RPSA, NHLRC2, TGS1, RPP21, TBCA, SETD1A, SDHD, ZNF676, DDX18, SEH1L, ZNF207, PSMG4, RCOR1, SRSF10, KRTAP5-7, RNF4, ILF3, INTS4, ARGLU1, FDPS, PSMG3,
CDK2, RAB7A, DPH3, PHF12, MED26, OSGEP, OIP5, PRPF40A, STXBP3, MPHOSPH10, LTV1, SRP72, PLRG1, CNOT1, RCL1, NBPF3, RPAP3, GGPS1, KANSL3, PPP1R15B, CEP192, EXOSC10, MCM3, HNRNPH1, CDIPT,
POLD2, HSPD1, MRPL45, GARS1, SRP68, EXOSC7, BOP1, RPS7, OR1J1, NOL9, COG2, STX18, NELFA, WTAP, RRS1, NUP214, KRR1, CNN2, CUL2, DHX36, SNUPN, CAPZB, RBBP4, DDX23, DDX6,
MYBL2, PCYT1A, RPL17-C18orf32, COX7C, VIRMA, RPL34, SKP1, 729574, STAT5A, RPL7L1, PGS1, RPS27, VMP1, ZWINT, NUP107, PPIL1, H2BC13, UBE2N, GTF3C1, RPS2, BUB1, CDC25B, OR7A17, CEP43, SETDB1,
EMC3, TIMM44, KIF14, EIF3F, RPTOR, TUBGCP3, ZFP69B, ATP6V1D, FASN, RBMXL1, UTP18, MED21, PAF1, ALG1L1P, ELP1, DHX33, XRCC2, XRCC5, METAP1, LCE1C, RBBP6, SMC5, DPM2, PPIL2, ZC3H11A,
MED7, INS, SNAPC4, CAP1, SNRNP40, TAF2, SMARCE1, NASP, MOCS3, H2AC20, NOL6, ATP5F1D, RPF2, PPY, ERCC3, ATP5MF, SUPV3L1, IPO7, PPIE, SGF29, BIRC6, DBF4, ZBTB35, BRCA1, YEATS4,
RPL38, LSM5, YTHDC1, RNF20, FAM25G, LSG1, TFIP11, HAUS8, GRB2, CDK11A, WBP1L, SEC16A, DR1, UTP11, ZNG1B, FIP1L1, LENG8, KIF20A, UBA5, OR2T3, DDX27, MRPL39, DCTN2, RFT1, RNF8,
GCN1, HAUS3, IFITM2, CNOT9, VPS51, PNPT1, PPP1R7, H2BC4, ACTR6, HSPE1-MOB4, CENPT, MED1, IFT70A, RIOK1, NCAPH, GRWD1, PREB, CMTR1, TOMM20, CFDP1, RPS5, KRTAP4-2, POLR1F, EEF1G, WDR73,
ESS2, ACTR1B, NBEAL1, SAMD4B, GOLGA6L1, RRP7A, CXXC1, MVK, DDX39B, CLK2, PES1, SUGP1, ZFP90, TPT1, ZCRB1, SPDYE1, TMX2, NUCB1, TXNL4B, RPL36AL, HAMP, ACACA, TBC1D3B, ARID3A, KNTC1,
DPF2, DPM3, AFG2B, OR7A10, GALP, SET, RPP14, MRTO4, GNL3, RFC4, RRP15, GTF2H4, SDAD1, KRT10, RIC1, PPIA, KMT2D, CHGA, RPF1, PPAN, SULT1E1, TBL3, GTSE1, KDM2A, ROMO1,
C19orf53, TIMM13, SLC39A10, EXOSC2, GON4L, LRRC37A3, MEPCE, NPAT, PRRC2A, RNF14, HAX1, TRPM7, PSMB1, SDHC, FCGR1BP, FAF2, USP7, POLR3C, OR1E2, ZNHIT6, GEMIN6, SEM1, PFDN1, SRSF6, RMI1,
POGZ, POLR1E, DENR, H2BC18, EXOSC5, EIF2B5, ACTR1A, NSMCE2, KIF18A, ACIN1, KLC2, NOL8, RBAK-RBAKDN, GABPB2, WDR70, CIT, TSEN2, PTK2, DDX19B, ZNG1C, EWSR1, CTPS1, SPATA31A6, CCT6A, ZNF574,
E2F1, ZNF317, TMA16, EIF1, DAP3, TMSB10, PIK3R4, MRPL9, SMC6, ALG1, POU5F1B, MARS2, SOD2, TBCE, COG4, PFN1, WDR25, ENTREP3, URM1, MED20, AHCY, YEATS2, DDX51, SIN3A, CINP,
CHMP1A, METTL14, LETM1, USP37, UBA52, TIMM10, GEMIN4, NOP53, ZNF382, FAM32A, DDX46, RRP1, FRG2, DHX16, CHMP5, CENPA, DNAJC8, UBE2L3, SRRT, SKP2, AK6, PRUNE1, CTR9, MTRNR2L1, TPI1,
RANBP2, ORC1, HNRNPR, PSME1, CCNK, SPCS3, SARNP, TFDP1, RSRC2, AFG2A, CDC42SE1, IGSF3, PSMD8, PPAT, DHX9, RTF2, ATP6V1C1, TOE1, TAF10, DHFR2, SLBP, ZNF763, EIF3H, COPS2, CRIPTO,
TSEN54, GET3, C9orf78, ARFRP1, RPL41, HJURP, MINDY2, VPS72, SRP19, PTPA, SDHAF2, CCND1, TKT, GTF2A1, CCS, SRFBP1, DDX24, PPP6C, CEBPZ, RAC1, PWP1, ANAPC13, HYPK, ACTR10, METTL3,
CDC26, ZNG1E, SLC7A5, SNRNP48, PYROXD1, TFB2M, UNC50, ARGFX, SPRTN, NUP155, ZCCHC9, KAT5, NUP54, EARS2, RBM28, TEX10, CRLS1, NDUFB3, SEC62, MRPL12, STRIP1, CRKL, MED18, ZNF236, MRPS23,
DRG1, MRPL57, SMARCA2, UBXN4, HIRA, PSMC4, ZNF468, LAMTOR2, DPPA2, DNAAF10, BTF3L4, COG8, SRF, OLFML3, DHX38, PLK4, EFL1, CHMP3, HLA-C, SMUG1, DPY19L2, RBM48, PIK3CA, ZBTB17, SKA1,
OR4F21, CFD, DDX59, EMC7, MST1, CRTC2, SPRR2G, RPN2, AGAP5, MYADM, SEC61B, CCDC59, HGS, GOLGA8K, MTPAP, CYFIP1, SYT1, NOL11, ZNF816-ZNF321P, OR7D4, PNN, SDC1, GTF2F1, UFM1, EXOC3,
ELOA3BP, DLG1, MCL1, CHLSN, NUDCD3, ICE1, BCAR1, GSDMA, MRPL4, HARS2, MRPS16, RPL28, IYD, MRPL10, FGF10, POLRMT, OR1D2, TTI2, ZNF506, KRT8, EIF6, FRG2C, TADA3, TPP2, RARS1,
RPL29, PKM, E2F6, MEPE, TTF2, KANSL2, GOLGA8R, ELF3, WDR46, SHLD1, ERCC2, CCT5, RFX5, FOXA1, YY1, NOS1AP, SUCO, NPM1, KTI12, MAP1LC3B, SPTLC1, GLTPD2, SPATA31G1, ENSA, RNF40,
STRAP, INTS8, MFN2, SAP130, TUSC3, SKA3, CHMP4B, INTS2, CYB5B, PALB2, MRPS7, TIPE2, EXOSC3, TRA2B, TTI1, MKRN1, NUCLEOLIN, SLC25A3, MGAT1, INTS14, PPP2R3C, SNAP23, FARSA, SASS6, NSMCE4A,
FEN1, NAA25, KRTAP9-4, DCTN1, HMGA1, MRPL53, RPP30, RAC3, PTCD3, LRRC37B, RBM42, FPGS, CNOT2, ELP2, TIMCC, MINDY1, TNNT2, MTRNR2L8, NOC2L, WDR33, EIF2S2, KIFC2, KLHL11, RARS2, FTSJ3,
CCDC78, JMJD6, CADM4, SFR1, SLC5A3, CWC25, ENO1, EGLN2, BCL2L1, SLX9, DNAJA3, MRPS10, NELFE, UFL1, TSC22D2, COG1, SSBP3, WDR83OS, FABP5, DLG5, SMAGP, MVD, ZNF442, COASY, MNAT1,
CBLN1, CLSPN, NHP2, ATF4, H2BC6, CHTOP, RFWD3, MAEA, GOLGA6L6, KATNB1, OR6F1, WAC, NFKBIE, SPCS2, ARF4, PXN, GTF2I, FNTB, MOK, HAPSTR1, MRPL24, CDK6, NOL7, KIF2C, KPNA6,
HAPLN2, GTF2H3, TCERG1, TELO2, TMEM69, SPDYE2, ZNF728, LSM11, SLC25A10, CPAMD8, ITGB7, DDX21, SUMO2, GPAT2, DNM1L, ING3, NKAPD1, GTF3A, ATP5F1A, MIOS, ATP5PO, MED28, OR4E2, CPOX, MAX,
BBLN, MRPS6, CCP110, SKIC8, SURF6, LINC02875, EPOP, NPIPA1, TBL1XR1, ZFP69, LSP1, LINC03124, MRPL43, COL17A1, ALG9, KRAS, ATP5F1E, LTAP1, CHMP7, COQ4, DDX19A, ADSS2, NRDC, MRPL49, HECTD1,
EXOSC9, KRTAP19-3, ELAVL1, SRP9, PSMD9, PFDN5, MRPL27, ANKRD18A, HOXD13, PPRC1, FOXK1, TRIP6, TUBA1A, PTPN11, MRPS5, CACNB3, SDHB, USP39, URB2, AARS2, NAA20, NDOR1, TUBA3D, DDX5, COPS7A,
MRPL15, MKNK1, DSCR4, RPIA, IFNLR1, CWC27, GNB1L, EMC1, DLGAP5, PEX11B, PDCD6IP, THAP12, PDCD6, ISG20L2, NDE1, CCDC159, KMT5A, PPP1CA, GLE1, RRP9, ATP5F1B, SLC35G6, ZRANB2, DNTTIP2, FMO1,
MRPL34, TRIP13, TFAM, RNF5, NDUFA11, UBA6, ALYREF, WBP1, MRPL54, CAMLG, ARRB1, RARRES2, MRPL55, TFRC, H2AC4, AGBL4

Screen: Cell-essential genes in NCI-H2126
To identify gene hits at an FDR < 0.05, ORCS estimated FDRs for the CERES Avana dataset using customized gold-standard positive and negative sets of genes. The custom positive set included genes essential in at least 90% of cell lines in both the CERES Avana dataset (PMID:29083409) and the 10 lines included in Bertomeu et al. (PMID:29038160). The custom negative set included genes essential in zero cell lines from one of the two datasets and in <=10% of the other dataset.
Cells: NCI-H2126 (Lung Adenocarcinoma Cell Line)
Setup: Timecourse, 21 Days
Phenotype: cell proliferation
